Organism: Homo sapiens
Source: Enrichr library LINCS L1000 Chem Pert
Set type: genes differentially expressed after treatment with a drug or compound
Resource: https://clue.io/

Up-regulated or higher (112):
- ABHD2 (abhydrolase domain containing 2, acylglycerol lipase)
- ABR (ABR activator of RhoGEF and GTPase)
- ADH5 (alcohol dehydrogenase 5 (class III), chi polypeptide)
- ADRA1A (adrenoceptor alpha 1A)
- AGO2 (argonaute RISC catalytic component 2)
- AKAP8L (A-kinase anchoring protein 8 like)
- AP2S1 (adaptor related protein complex 2 subunit sigma 1)
- AP3S2 (adaptor related protein complex 3 subunit sigma 2)
- APOE (apolipoprotein E)
- ASRGL1 (asparaginase and isoaspartyl peptidase 1)
- ATP6V0A1 (ATPase H+ transporting V0 subunit a1)
- AURKA (aurora kinase A)
- BATF (basic leucine zipper ATF-like transcription factor)
- BBX (BBX high mobility group box domain containing)
- BIRC5 (baculoviral IAP repeat containing 5)
- BRD3OS (BRD3 opposite strand)
- BSPRY (B-box and SPRY domain containing)
- BTF3P11 (basic transcription factor 3 pseudogene 11)
- C11orf71 (chromosome 11 open reading frame 71)
- C1orf116 (chromosome 1 open reading frame 116)
- C5 (complement C5)
- CASP1 (caspase 1)
- CBLL1 (Cbl proto-oncogene like 1)
- CCDC25 (coiled-coil domain containing 25)
- CCDC59 (coiled-coil domain containing 59)
- CCKBR (cholecystokinin B receptor)
- CCL18 (C-C motif chemokine ligand 18)
- CCL25 (C-C motif chemokine ligand 25)
- CCND1 (cyclin D1)
- CCND2 (cyclin D2)
- CD44 (CD44 molecule (IN blood group))
- CDC45 (cell division cycle 45)
- CDH3 (cadherin 3)
- CENPC (centromere protein C)
- CEP104 (centrosomal protein 104)
- CEP76 (centrosomal protein 76)
- CLIP1 (CAP-Gly domain containing linker protein 1)
- CTF1 (cardiotrophin 1)
- CYLD (CYLD lysine 63 deubiquitinase)
- CYP2W1 (cytochrome P450 family 2 subfamily W member 1)
- DDX28 (DEAD-box helicase 28)
- DICER1 (dicer 1, ribonuclease III)
- DSG2 (desmoglein 2)
- DTNA (dystrobrevin alpha)
- DTNB (dystrobrevin beta)
- EI24 (EI24 autophagy associated transmembrane protein)
- ELAC2 (elaC ribonuclease Z 2)
- FOXC2 (forkhead box C2)
- FOXM1 (forkhead box M1)
- H2BC4 (H2B clustered histone 4)
- HAVCR1 (hepatitis A virus cellular receptor 1)
- HEMK1 (HemK methyltransferase 1, mitochondrial release factors N(5)-glutamine)
- HNF4G (hepatocyte nuclear factor 4 gamma)
- HOMER2 (homer scaffold protein 2)
- HSP90B1 (heat shock protein 90 beta family member 1)
- HSPH1 (heat shock protein family H (Hsp110) member 1)
- IGHM (immunoglobulin heavy constant mu)
- INKA2 (inka box actin regulator 2)
- ITGB3 (integrin subunit beta 3)
- KAT7 (lysine acetyltransferase 7)
- KIF1C (kinesin family member 1C)
- KLHL26 (kelch like family member 26)
- LAP3 (leucine aminopeptidase 3)
- LOC100499177
- LOX (lysyl oxidase)
- MAB21L1 (mab-21 like 1)
- MARS1 (methionyl-tRNA synthetase 1)
- MBNL1 (muscleblind like splicing regulator 1)
- MELK (maternal embryonic leucine zipper kinase)
- MIS18A (MIS18 kinetochore protein A)
- MLNR (motilin receptor)
- MNAT1 (MNAT1 component of CDK activating kinase)
- MRM2 (mitochondrial rRNA methyltransferase 2)
- NOLC1 (nucleolar and coiled-body phosphoprotein 1)
- NPEPL1 (aminopeptidase like 1)
- NREP (neuronal regeneration related protein)
- ODR4 (odr-4 GPCR localization factor homolog)
- OR10H2 (olfactory receptor family 10 subfamily H member 2)
- P4HA2 (prolyl 4-hydroxylase subunit alpha 2)
- PAGR1 (PAXIP1 associated glutamate rich protein 1)
- PCNA (proliferating cell nuclear antigen)
- PGAM1 (phosphoglycerate mutase 1)
- PKLR (pyruvate kinase L/R)
- PNLIPRP2 (pancreatic lipase related protein 2 (gene/pseudogene))
- PPP1R14B (protein phosphatase 1 regulatory inhibitor subunit 14B)
- PPP2R5D (protein phosphatase 2 regulatory subunit B'delta)
- PRCP (prolylcarboxypeptidase)
- PRKAR1A (protein kinase cAMP-dependent type I regulatory subunit alpha)
- PRY (PTPN13 like Y-linked)
- PSORS1C2 (psoriasis susceptibility 1 candidate 2)
- PTK2B (protein tyrosine kinase 2 beta)
- QTGAL (queuosine-tRNA galactosyltransferase)
- RAD50 (RAD50 double strand break repair protein)
- REEP4 (receptor accessory protein 4)
- REG1CP (regenerating family member 1 gamma, pseudogene)
- RPA1 (replication protein A1)
- RREB1 (ras responsive element binding protein 1)
- SLC27A3 (solute carrier family 27 member 3)
- SOX11 (SRY-box transcription factor 11)
- SYTL2 (synaptotagmin like 2)
- SZRD1 (SUZ RNA binding domain containing 1)
- TAF1A (TATA-box binding protein associated factor, RNA polymerase I subunit A)
- TAF4 (TATA-box binding protein associated factor 4)
- TAOK1 (TAO kinase 1)
- TBC1D1 (TBC1 domain family member 1)
- UBE2C (ubiquitin conjugating enzyme E2 C)
- UBQLN2 (ubiquilin 2)
- WASHC3 (WASH complex subunit 3)
- XK (X-linked Kx blood group antigen, Kell and VPS13A binding protein)
- ZCCHC24 (zinc finger CCHC-type containing 24)
- ZNF10 (zinc finger protein 10)
- ZNF586 (zinc finger protein 586)

Down-regulated or lower (74):
PLEKHH3, GPATCH8, CD33, USP6NL, GCAT, ASF1B, CSNK2A1, LPGAT1, CPNE3, ASCL1, DYRK1B, ID4, CBX1, CA14, DSCR4, ACYP2, ASAP3, POP4, PLXND1, BHLHE41, HLA-DMA, FXYD6, CYP3A43, BCAT1, TNFRSF4,
CALM1, CASP10, H2BC8, TBX10, ETS2, DIRAS3, CDKN1C, GUF1, CUL9, FCGBP, LRRC15, CMPK1, CARMIL1, CENPM, FDFT1, MAPKAPK2, CTTN, MTERF3, MFSD1, RMC1, ADK, DR1, PSMG1, LINC01565, CYLD,
AIF1, CRADD, BLOC1S1, PAFAH1B3, TP53BP1, ACSBG1, BLNK, ATG12, GNG13, DLK2, ZNF821, CSPG4, CCN2, MYO1F, HESX1, ARHGAP25, ZMYM2, RAC2, HTR5A, EBP, ID3, COPB2, PSME2, DCAF8

Gene set: CPC013 A375 6H-BRD-K66254772-10.0
